K562 OFLOXACIN 100NM 24H
Homo sapiens, Enrichr library Sciplex Drug Perturbation Signatures 2025

Set type: genes differentially expressed after treatment with a drug or compound
Resource: https://jaspar.elixir.no/

Up-regulated or higher (500):
AARS1 ABCC1 ABCC4 ABHD5 ABL1 ABL2 ACOT9 ACTG1 ACTR2 ACYP2 ADAM10 ADAMTS14 ADGRE2 AFDN AFTPH AGAP1 AGO2 AGO3 AHI1 AK1 AKAP1 ALKBH5 ANAPC1 ANGPT1 ANK1
ANK3 ANKLE2 ANKRD17 ANKRD27 AP2B1 AP3D1 ARFGAP2 ARID1A ARID2 ARL15 ASCC3 ATL2 ATM ATP2B4 ATP5PB ATXN7L1 BABAM2 BAZ2A BBS9 BCAP29 BCL6 BCLAF1 BCR BICRAL BID
BIRC6 BMPR2 BRD10 BRIP1 BTBD7 BTRC BZW2 CALN1 CAMKMT CAMTA1 CAPRIN1 CAPZB CARD11 CARNMT1 CBFB CCDC66 CCS CDC42BPA CDC45 CDR2 CELF1 CENPT CEP85L CEP95 CFAP161
CHORDC1 CHPT1 CLASRP CLEC16A CLIC1 CLSTN1 CMC4 CMIP CNBP CNOT4 COG5 COMMD1 CORO1C CPSF3 CRADD CREBBP CRK CSNK1A1 CTDSPL CTDSPL2 CUL3 CYB561 CYSTM1 CYTH3 DBF4B
DDI2 DDX56 DENND5A DEPDC5 DGCR8 DGKZ DHTKD1 DIP2B DLG1 DLG5 DMXL1 DNAAF5 DNAAF9 DNAH8 DNAJC11 DNM2 DOT1L DPY19L3 DRC4 DYNC2I1 ECI1 EEA1 EIF2AK3 EIF3E ELF2
ELP3 ELP4 ELP6 ENO1 ENOSF1 EPS15L1 ERC1 EXOC2 EXOC4 EXPH5 EYA3 FAM13A FAM13B FAM184A FAM193A FANCI FASTKD1 FASTKD4 FBXL5 FNBP1 FOXRED1 FPGS GAB2 GATAD2A GATAD2B
GDNF GHITM GNAQ GNGT1 GOLGB1 GOLPH3 GOLPH3L GPATCH2L GPATCH8 GPBP1L1 GPC5 GPD2 GRB2 GRIN2D GSPT1 GTF2B GTF2H3 GTF2I HBG2 HDAC8 HMBOX1 HNRNPA1 HSF1 HSPD1 HUWE1
IFNGR1 IGF2BP3 IGFBP4 IL1R1 ILKAP INO80 INVS IRF3 ITGA5 JARID2 KAT6A KATNBL1 KAZN KCNK5 KCNQ5 KDM2A KHDC4 KIAA1328 KIAA1958 KIF13A KIF1B KIF2C KLHL18 KLHL20 KLHL21
KLHL23 KLHL8 KMT2C KMT2E KSR1 LARS1 LDHD LPGAT1 LRP6 LRRC23 LRRC61 LUC7L3 LYPLA1 LYRM4 MACF1 MACO1 MAGI3 MANBA MAP3K14 MAP3K20 MAP4 MAPK1 MAPKAPK2 MARCHF7 MARCHF8
MBOAT2 MDH2 MECP2 MED27 MEF2A MEF2C MEIS2 MFSD12 MICU1 MKRN1 MLLT1 MON2 MORC3 MPV17 MSI2 MSR1 MXD4 MYO9B MYT1 N4BP2L2 NAA15 NAP1L1 NAV1 NBEAL1 NCAPG2
NELFE NFAT5 NFATC3 NFIA NGLY1 NONO NPM1 NRIP1 NSD2 NSFL1C NUCB1 NUDC NUFIP2 NUMB NVL OLA1 OSBPL9 P2RX1 PALS2 PAN3 PARP12 PCID2 PCMT1 PDE4A PDE8A
PDIA6 PDLIM5 PDPR PHACTR2 PHACTR4 PHGDH PI4KA PI4KB PIGU PIK3C3 PIP5K1A PITHD1 PJA2 PKM PKP4 PLA2G12A PLD3 PLEKHA5 PLEKHM2 PMEPA1 POFUT3 POLDIP3 POLE POLR3A PON2
POU2F1 PPIP5K2 PPP1R12B PPP1R12C PPP1R16A PPP1R16B PPP2R2D PPP3CA PPP6C PRAME PRC1 PRDX5 PRKCI PROSER3 PRP4K PRPF8 PRPSAP1 PRR16 PRRC2B PRRC2C PSMB5 PSMD1 PSMD5 PSMF1 PTPN12
PTPN4 PUM2 QTMAN RAB11FIP1 RAB1A RABGAP1 RAD17 RAD54L RAI14 RALGAPB RAP1A RAP1B RAP1GAP RBM33 RCC2 RCOR1 RCOR3 RERE RFC3 RFX1 RFX2 RGS20 RMDN3 RNF157 RNF216
RPF2 RPL13A RPL19 RPL23A RPS12 RPS6KA3 RPS8 RREB1 RSBN1L RSL24D1 RSRP1 RTF1 RYBP SATB2 SCFD2 SCMH1 SCYL1 SEC14L1 SEC23IP SEC24A SEC24C SELENOT SEPTIN6 SETD5 SETX
SF3B3 SFPQ SFSWAP SH2B3 SH3GL1 SIK3 SIL1 SIN3A SLAIN2 SLC17A5 SLC25A12 SLC25A17 SLC25A37 SLC2A13 SLC33A1 SLC39A6 SLC44A5 SLC5A3 SLF2 SMC4 SMG6 SNRPA1 SNX25 SNX9 SORCS1
SORT1 SOX6 SP3 SPAG9 SPAST SPATS2 SPNS1 SQSTM1 SREBF2 SRPK1 SRRM1 ST3GAL2 STAT1 STEAP1B STIM1 STON2 STRN SUGCT SUPT3H SYNGAP1 TAC4 TAF4B TANK TARS1 TATDN1
TBC1D22A TBC1D23 TBC1D8 TBK1 TCF12 TESK2 TET1 TET3 TGFB1 TGFBR3 THUMPD2 TMCC1 TMED2 TMEM123 TMEM165 TMEM38B TNIK TNRC18 TNRC6B TPGS2 TPX2 TRAPPC9 TRIM27 TRPS1 TRUB2
TTC17 TTC3 TTL TUBA1B TUBD1 TUSC3 TUT4 TWSG1 TXNDC12 UBC UBE2H UBE2L3 UBE2V2 UBE3D UBR3 UFD1 UNK UPF3A USP15 USP33 USP34 USP6NL UTP4 VPS26C VPS72
VTA1 VTI1A VWDE WASHC5 WDHD1 WDR20 WDR26 WHRN WRN WWOX XKR3 XPNPEP3 XPO1 YARS1 YES1 YWHAE ZBTB40 ZC3HAV1 ZCCHC7 ZEB2 ZFC3H1 ZMYM2 ZMYM5 ZNF444 ZNF804B

Down-regulated or lower (500):
ABCA7 ABCB7 ABCC5 ABHD3 ACACA ACBD6 ACSS2 ACTR3 ADGRV1 ADNP AFF1 AFMID AHCYL1 AHNAK AK2 ANAPC10 ANKRD11 ANKRD28 ANLN ANTXR2 APOE ARFGEF2 ARFIP1 ARHGAP11B ARHGAP12
ARHGEF12 ARL8B ARMC8 ARPC2 ARPC5 ASH2L ASPH ASPM ATAD2 ATAD2B ATAD5 ATF5 ATG10 ATG7 ATP5F1B BAZ1B BBX BCL2L1 BLTP3A BMP2K BSG BST2 BTG1 BUB1B CANX
CARS1 CASP8AP2 CAVIN1 CBX5 CCAR1 CCDC137 CCDC88A CCM2 CCT5 CCT7 CD55 CDC5L CDKAL1 CELF2 CENPF CENPP CEP290 CEP350 CERS6 CHD4 CHD7 CHD9 CLIC4 CMSS1 CNKSR3
CNNM2 CNOT2 CNOT6 COA1 COG4 COMMD10 COMT COP1 CPSF6 CR1L CREB5 CSDE1 CSE1L CSMD1 CSNK2A2 CSTPP1 CTCF CTSB CUX1 CXXC5 DAG1 DCAF6 DCAF7 DDB1 DDX42
DENND1A DGCR2 DIAPH1 DIAPH3 DMD DNAJC3 DOCK11 DOCK8 DOCK9 DSG2 DSTYK DTNBP1 DUS2 DYNC1H1 E2F3 ECM1 EDARADD EEIG2 EFCAB10 EGLN1 EGLN3 EHBP1 EIF1 EIF3H EIF3M
EIF4B EIF4G1 ELOVL5 ELOVL7 ENPP3 ENSA EPRS1 ERI1 ERICH1 ESRRA ESYT1 ETF1 ETNK1 FAF1 FAF2 FAM117A FAM120B FAM168A FAM171A1 FAM178B FANCC FBXL17 FBXO28 FBXO38 FCHSD2
FDFT1 FGF13 FHIT FLNA FNDC3A FTL GABPB2 GAPDH GARRE1 GART GFOD1 GFPT1 GLUL GNPDA1 GPAT3 GPATCH4 GPHN GPR107 GPR158 GRB10 GSTCD GTF2F2 GTF3C4 H2BC11 HACE1
HBA1 HERC1 HFM1 HMGCS1 HMGXB4 HMMR HP1BP3 HPCAL1 HSP90AA1 HSP90AB1 HSP90B1 HSPA5 ICE1 IGF1R IMMP2L IQCB1 IQGAP1 IQGAP2 IQSEC1 ITFG1 ITPRIP JAK1 JMJD1C KATNA1 KDM4B
KDM4C KDM6A KHDRBS1 KIF15 KIF20B KIF2A KIF4A KLHDC10 KPNA4 KRIT1 KRT8 LAMTOR1 LBR LCORL LIMS1 LINS1 LMNB1 LNPK LOC112694756 LRCH3 LRIF1 LRP12 LRRC8B LSM3 LTN1
LYRM7 LZIC MACC1 MAGT1 MAML2 MAN1A2 MAP2K2 MAP4K5 MARK3 MBNL1 MCM7 MCU MDC1 MDN1 MED13 METTL15 MFGE8 MGST3 MIB1 MICAL2 MKI67 MKLN1 MPHOSPH9 MRPS27 MRPS31
MRRF MTDH MTHFD1L MTHFR MTREX MUSK MYB MYO1D NACA NALF1 NAT10 NCAM2 NDC80 NDUFAF6 NEDD4 NFATC2IP NFE2L2 NIBAN1 NIPBL NMT1 NMU NPLOC4 NR3C1 NRDC NSMAF
NSUN2 NT5C2 NUP160 OCIAD1 OGFOD3 OGT P4HA1 PA2G4 PAAF1 PABPC1 PAFAH1B2 PBRM1 PCBD2 PCCA PCDH9 PCM1 PCNX4 PDCD6IP PDXDC1 PDZD8 PHF14 PHF20 PHTF2 PICALM PIK3R4
PIP5K1B PKIB PLOD1 PNPLA8 POLA1 POMP PPIB PPP1R9B PPP2R5A PPP2R5C PPP6R2 PRKCA PRKCB PRKRIP1 PRR11 PTGER3 PTGES3 PTK2 PTK2B PTP4A2 PTPRB PXDN QSER1 QSOX1 RAB33B
RAB6A RAB7A RAD21 RAD51B RBBP4 RBM15 RBMX RDX RELN REV1 REV3L RFWD3 RHOA RHOBTB3 RHOT1 RNF130 RNF138 RNF168 RNF8 RNGTT RORA RPL15 RPL18 RPL26 RPL29
RPL31 RPL32 RPL35 RPLP2 RPN2 RPS13 RPS18 RPS3 RPS5 RPS6 RPS6KC1 RRM1 RTN4 RUNX1 RUSC2 SACK1A SAFB SAMSN1 SCAI SCAND3 SCLT1 SDHAF3 SEC13 SEC63 SELENOF
SENP2 SERF2 SETD2 SFTPA2 SGMS1 SLC1A5 SLC25A16 SLC25A21 SLC2A1 SLC2A3 SLC30A6 SLC35E2B SLC38A1 SLC39A3 SLC3A2 SLC6A4 SLC7A5 SMC1A SMC3 SMCHD1 SMURF1 SNF8 SNX13 SNX14 SNX5
SNX6 SPATA17 SPATS2L SPG11 SPOP SPTBN1 SQLE SRBD1 SRRM2 SSBP1 SSR1 STAG2 STIL STK38 STK40 STXBP5 SUCO TAF15 TANC2 TCEA1 TDRD3 TELO2 TFR2 THADA THUMPD1
TIMM23 TIMP1 TLN1 TMEM116 TMEM164 TMEM181 TMEM209 TMEM87B TNKS TNPO2 TNRC6A TOMM20 TOP2A TPM3 TPM4 TPR TRAM1 TRAPPC12 TRIM14 TRIM24 TRIM33 TSLIG1 TTC28 TUBB TUFM
TXNIP TYW1 UBA2 UBE2D2 UBE2J2 UBE2K UBE2Z UBE3A UBL4A UBN1 UBR4 UBR5 UBTF UBXN4 USP24 USP4 USP48 USP49 USP9X UTP6 VAPA VKORC1L1 VOPP1 WDR62 WSB1
WTAP WWC2 XRCC4 XRCC5 XRN1 XXYLT1 YEATS2 YIF1B YTHDF3 YWHAZ ZBTB20 ZC3HC1 ZCCHC17 ZDHHC20 ZFPM2 ZNF292 ZNF33A ZNF407 ZNF429 ZNF518A ZNF562 ZNRF1 ZRANB3 ZYG11A ZYG11B
